Gene set: ADCK3 knockdown 96h MCF7
Species: Homo sapiens
Database: Enrichr library L1000 Kinase and GPCR Perturbations
Set type: genes differentially expressed after knockdown, knockout, mutation or overexpression of the named gene
Resource: https://clue.io/

Up-regulated or higher (300):
ABCA2, ACTB, ADAM18, ADAMTSL2, ADCYAP1R1, ADRA1A, AGFG2, ALX3, AMBN, AMELY, APBB1, APC2, ARSD, ASB1, ASIC3, ATP2B3, AVPR2, BLTP1, BNC1, BOK, BPNT1, C19orf73, CABP2, CACNA1C, CACNA1G,
CADM4, CAPN10, CAPN11, CCAR2, CCDC82, CCDC93, CDK3, CDKL5, CDKN2D, CERNA1, CFAP68, CHRNA4, CHRNB3, CHRNB4, CHST10, CIITA, CIRSR, CLCN7, CLDN14, CMA1, CNGB1, CNTN5, COL4A3, COQ9, CRACDL,
CRHR1, CRYBA2, CSNK1D, CT55, CTAGE11P, CTIF, CYP2U1, DGCR2, DGCR6L, DGKE, DGKQ, DKFZP434C153, DLGAP4, DNAJC28, DOCK5, DRC11, DRD3, DYRK1B, EDA2R, EEF1A2, EEF1G, EFNA2, ELOA2, EMX1, ESS2,
EVC, EXOSC1, F11, FAM163A, FBXL18, FBXW10B, FGF18, FLJ13224, FLT3LG, FN3K, FOXB1, FOXE3, FZD8, GABRG3, GALT, GDNF, GFOD3P, GHSR, GIPR, GLRA1, GLRA3, GNAT1, GOLGA8G, GOLIM4, GPR45,
GPR68, GPR75, GRIN2B, GRIN2D, GSC2, H2BC15, H4C7, H6PD, HABP4, HCRT, HDAC6, HES2, HEXA-AS1, HGC6.3, HIC1, HIC2, HLA-DOA, HNF4A, HNRNPA3P1, HOXD9, HPS1, HR44, HRH2, HS3ST3B1, HS6ST1,
HTR7P1, HUNK, IGH, IL4, INHA, INSRR, ITGB1, JAK3, KCNH6, KCNJ1, KCNK13, KCNV2, KDM4A, KIDINS220, KIF26B, KIR3DX1, KLHL12, KLHL35, KLK15, L3MBTL1, LAP3, LARP7, LATS1, LILRA5, LILRP2,
LINC00588, LMBR1L, LOC100130354, LOC100508797, LOC400084, LOC729164, LPAL2, LRIT1, MAG, MAGEC3, MAPK11, MAPK8IP2, MAPK8IP3, MAU2, MBL1P, MED9, MGAT3, MIP, MKRN3, MMP24, MTHFR, MTMR10, MYO7B, NDUFAF5, NEU2,
NEUROD4, NEUROG2, NEUROG3, NIN, NIPAL3, NOS3, NOVA2, NPHS1, NPPC, NR2E3, OMP, OPN1SW, OR2H2, OR2J2, OR3A1, OR3A2, OXSR1, P2RX3, P2RY10, PAX3, PCDHA10, PCDHA6, PCDHGA11, PCDHGA9, PDE11A,
PDE12, PDE6B, PEX16, PFKFB2, PHOX2A, PI4K2A, PIAS2, PIN1P1, PIN4, PITX3, PLEKHH3, PMCHL1, PMFBP1, POU6F2, PPARA, PPOX, PPP1R2C, PPP1R37, PPP4R4, PRDM9, PRKACG, PRKN, PROC, PSMD2, RAB40A,
RAB9BP1, RAD21L1, RGS14, RNASEL, RNF40, ROS1, RPL29, RS1, SARDH, SCN2B, SCNN1D, SEMA3D, SERGEF, SH3BP2, SHANK1, SLC22A17, SLC30A4, SLC5A4, SLC6A2, SMAD6, SMG7-AS1, SNN, SOCS1, SOX14, SPACA1,
SRY, SSTR5, SYN3, SYP, SZT2, TACR3, TAS2R13, TAS2R7, TAS2R9, TBX1, TBX10, TBX5, TEF, TEX13A, TEX28, TFDP3, THPO, THRA, TIGD6, TLX2, TMSB10, TNFRSF4, TNP2, TP53AIP1, TPRA1,
TREH, TRIM46, TRPV5, TSKS, TULP1, UBXN1, ULK4, USP19, USP27X, UTF1, VIPR2, VPS41, WNT1, WNT3, WNT6, WRNIP1, ZBTB17, ZBTB40, ZNF154, ZNF174, ZNF460, ZNF613, ZNF614, ZNF79, ZXDB

Down-regulated or lower (300):
ABCG4, ABI2, ACRV1, ACSBG1, ACSM1, ADAM22, ADAM30, ADAM5, AKAP3, AKIRIN2-AS1, ALG5, ANAPC1, ANKRD26, APBB2, APOL5, ASB7, ASS1, ATAD5, ATG3, ATP4A, ATP4B, ATP6V0A2, BABAM1, BAG3, BAG5,
BAIAP2L2, BEGAIN, BMS1, BTG4, BTNL2, BUB1, BZW2, C1orf159, CACNA1S, CACNB1, CACNG5, CAMKK2, CASQ1, CBLIF, CCDC102B, CCDC144A, CCDC7, CCHCR1, CD5, CDC7, CDK13, CELA3A, CELA3B, CEP152, CFAP70,
CFAP74, CHERP, CHRM2, CHRNA2, CHRNA6, CHRNE, CLN6, CMKLR2, CNTNAP3B, COA1, COQ8A, CORO2B, COX6A2, CPA2, CRHR2, CRYBA4, CSRP1, CYLC1, DAB1, DCAF13, DDX28, DENND2D, DISC1, DLG3, DMC1,
DNAJC22, DNMT1, DNPEP, DRD5, DYM, EDA, EMSY, ERCC8, ERN2, FAM106A, FAM153A, FAM186A, FAM66D, FARS2, FASTKD2, FASTKD4, FEM1B, FSHR, GADD45GIP1, GAN, GART, GDAP2, GDF15, GFM1, GKN1,
GNL3LP1, GPATCH4, GPR19, GRIP2, GRM7, GRM8, GSN-AS1, GSTM5, GTPBP3, HACL2, HAUS5, HCFC1, HCG4B, HTR3A, IARS2, IBTK, IFNA10, IFNA14, IFNA16, IFNA17, IFNA21, IFNA4, IFNA7, IHH, IL17A,
IL1RAPL2, IL3, IL5RA, IL9R, KCNMB2, KIAA0509, KIAA0586, KIF25, KIR2DL2, KIR2DS2, KIR2DS3, KIR2DS5, KIR3DL1, KIR3DL3, KLHL18, KLRG1, KRT36, KRT37, KRT84, KRTAP5-8, KXD1, LARP4B, LGALS14, LMX1B, LOC100287483,
LOC647070, LOC730227, LRP10, LRRC36, LRRC37BP1, MADCAM1, MAST1, MBD2, MC2R, MC5R, MIER2, MIR9-1HG, MTMR8, MTNR1A, MTOR, MUC5AC, MYC, MYH7, MYL3, MYO19, MYO9B, MYOM1, MYOZ3, NCAPH2, NCR1,
NEUROD2, NMBR, NME8, NOCT, NOS1, NPHP1, NR2F6, NR6A1, NRL, ONECUT1, OR12D3, OR1D2, OR1G1, OR2S2, OR52A1, OR5I1, OR7E24, OTUD7B, PAICS, PARP2, PCDH11Y, PCDHB12, PDPR, PKM, PKNOX2,
PLAAT2, PLCL2, PLEKHA2, PLSCR2, PNLIPRP1, POP7, POU6F1, PPIA, PPIF, PPP1R3A, PPP2R5E, PPY, PRDM10, PRKAA2, PROSER1, PRPH2, PRSS1, PRY, PTPRB, PUS7L, QSER1, QTMAN, RBPJL, RDH8, REG1CP,
RIT2, RLBP1, RNF185, RNGTT, RPA4, RPE, RPL18, RPL19, RPL24, RPL35A, RPL5, RPL7, RPS16, RPS23, RPS3A, RPSA, RRH, S100A13, SCN4A, SIGLEC5, SIGLEC7, SIRPB1, SLC15A1, SLC1A7, SLC25A4,
SLC30A5, SLC39A9, SLC9A3, SLITRK2, SMG7, SNRPA1, SOX30, SP3P, SPDEF, STRN, STXBP6, SUPT20H, SYPL1, TAAR2, TAS2R10, TAS2R16, TBL2, TBP, TBR1, TCERG1, TFAP4, TGFBRAP1, THAP11, THRB, TIMELESS,
TIMM9, TMEM214, TNR, TOP3A, TRDN, TRIM15, TRIM25, TRMO, TRPC4, TSPY1, TSR1, TTLL5, UBA2, UBE4A, URB2, USP29, USP49, VEZT, VPS37A, VPS50, WASHC5, ZBED4, ZCCHC4, ZNF384, ZSCAN5A
